Gene set: LY-2584702 (tosylate salt)_RKO
Species: Homo sapiens
Database: Harmonizome dataset Tahoe Therapeutics Tahoe 100M Perturbation Atlas
Description: LY-2584702 (tosylate salt) perturbation in RKO cell line (Tahoe Therapeutics)
Set type: drug perturbation
Association: gene-drug perturbation associations by differential expression of gene following drug perturbation
Measurement: gene expression by RNA-seq

Increased expression (100):
- PABPC1 (poly(A) binding protein cytoplasmic 1)
- ABL2 (ABL proto-oncogene 2, non-receptor tyrosine kinase)
- GAPDH (glyceraldehyde-3-phosphate dehydrogenase)
- FRMD6 (FERM domain containing 6)
- HDAC9 (histone deacetylase 9)
- EXT1 (exostosin glycosyltransferase 1)
- MCL1 (MCL1 apoptosis regulator, BCL2 family member)
- HSPA5 (heat shock protein family A (Hsp70) member 5)
- JMJD1C (jumonji domain containing 1C)
- RPL7 (ribosomal protein L7)
- EEF1A1 (eukaryotic translation elongation factor 1 alpha 1)
- MCTP1 (multiple C2 and transmembrane domain containing 1)
- SAMD4A (sterile alpha motif domain containing 4A)
- SGMS2 (sphingomyelin synthase 2)
- SEMA3A (semaphorin 3A)
- ZSWIM6 (zinc finger SWIM-type containing 6)
- EEF2 (eukaryotic translation elongation factor 2)
- HSP90B1 (heat shock protein 90 beta family member 1)
- INTS6 (integrator complex subunit 6)
- PPP1R15A (protein phosphatase 1 regulatory subunit 15A)
- LDHA (lactate dehydrogenase A)
- RPL7A (ribosomal protein L7a)
- NFAT5 (nuclear factor of activated T cells 5)
- AGO2 (argonaute RISC catalytic component 2)
- RCOR1 (REST corepressor 1)
- SERPINE1 (serpin family E member 1)
- STC1 (stanniocalcin 1)
- HSP90AB1 (heat shock protein 90 alpha family class B member 1)
- APLP2 (amyloid beta precursor like protein 2)
- UAP1 (UDP-N-acetylglucosamine pyrophosphorylase 1)
- HNRNPA1 (heterogeneous nuclear ribonucleoprotein A1)
- CORO1C (coronin 1C)
- SRRM2 (serine/arginine repetitive matrix 2)
- EIF1 (eukaryotic translation initiation factor 1)
- HIVEP2 (HIVEP zinc finger 2)
- RAB7A (RAB7A, member RAS oncogene family)
- RPS8 (ribosomal protein S8)
- HSPA9 (heat shock protein family A (Hsp70) member 9)
- RACK1 (receptor for activated C kinase 1)
- ACTG1 (actin gamma 1)
- SND1 (staphylococcal nuclease and tudor domain containing 1)
- P4HB (prolyl 4-hydroxylase subunit beta)
- TMBIM6 (transmembrane BAX inhibitor motif containing 6)
- HMGA2 (high mobility group AT-hook 2)
- RPL8 (ribosomal protein L8)
- GLRX (glutaredoxin)
- GBE1 (1,4-alpha-glucan branching enzyme 1)
- UBC (ubiquitin C)
- EGR1 (early growth response 1)
- NAV3 (neuron navigator 3)
- ENO1 (enolase 1)
- ARIH1 (ariadne RBR E3 ubiquitin protein ligase 1)
- CREB5 (cAMP responsive element binding protein 5)
- SPTAN1 (spectrin alpha, non-erythrocytic 1)
- EEF1G (eukaryotic translation elongation factor 1 gamma)
- RUNX1 (RUNX family transcription factor 1)
- NPM1 (nucleophosmin 1)
- SETX (senataxin)
- CALU (calumenin)
- RPLP0 (ribosomal protein lateral stalk subunit P0)
- CAPRIN2 (caprin family member 2)
- RPL23 (ribosomal protein L23)
- TM4SF19 (transmembrane 4 L six family member 19)
- RPL3 (ribosomal protein L3)
- VPS13B (vacuolar protein sorting 13 homolog B)
- FNIP1 (folliculin interacting protein 1)
- ASAP1 (ArfGAP with SH3 domain, ankyrin repeat and PH domain 1)
- CLTC (clathrin heavy chain)
- CD68 (CD68 molecule)
- UPP1 (uridine phosphorylase 1)
- SP100 (SP100 nuclear body protein)
- KTN1 (kinectin 1)
- EIF4G2 (eukaryotic translation initiation factor 4 gamma 2)
- FTL (ferritin light chain)
- CTNNA1 (catenin alpha 1)
- YWHAE (tyrosine 3-monooxygenase/tryptophan 5-monooxygenase activation protein epsilon)
- ENTPD7 (ectonucleoside triphosphate diphosphohydrolase 7)
- SLC38A2 (solute carrier family 38 member 2)
- GFPT2 (glutamine--fructose-6-phosphate transaminase 2)
- PKM (pyruvate kinase M1/2)
- SEC31A (SEC31 homolog A, COPII component)
- SFPQ (splicing factor proline and glutamine rich)
- RPL17-C18orf32 (RPL17-C18orf32 readthrough)
- TRIP12 (thyroid hormone receptor interactor 12)
- PGK1 (phosphoglycerate kinase 1)
- DGKI (diacylglycerol kinase iota)
- NDRG1 (N-myc downstream regulated 1)
- YWHAZ (tyrosine 3-monooxygenase/tryptophan 5-monooxygenase activation protein zeta)
- HSP90AA1 (heat shock protein 90 alpha family class A member 1)
- BRD2 (bromodomain containing 2)
- RPS6 (ribosomal protein S6)
- MYH9 (myosin heavy chain 9)
- JUN (Jun proto-oncogene, AP-1 transcription factor subunit)
- VMP1 (vacuole membrane protein 1)
- CUTC (cutC copper transporter)
- EIF5 (eukaryotic translation initiation factor 5)
- ACTN1 (actinin alpha 1)
- RPS5 (ribosomal protein S5)
- TRAM1 (translocation associated membrane protein 1)
- SLC20A2 (solute carrier family 20 member 2)

Decreased expression (100):
SMURF2 DLC1 ANTXR2 MT2A RBM25 RBPJ TCF12 ADAMTS6 RAB3IP SUPT3H MATR3 DDX17 IFI16 FLNB BRWD3 EIF3A CALD1 MTAP TMSB10 TTR C2CD2 SCMH1 ARID2 LPP ARHGAP22
PRKRIP1 CACNA2D1 NSMAF ZC3H12B PBX3 TXNRD1 KPNB1 USP3 LAMB3 HNRNPD NCOR1 ZNF438 MT1X TPT1 ADGRA3 NF1 ARHGAP29 SAMD12 MMAB ACACA TRPC4AP ELOVL6 ANKIB1 CCDC91 PTBP2
CDK6 MAP4 RRAS2 TM4SF1 PARP4 CDC27 TCERG1 KRR1 ZMYND8 EIF5B ANKRD28 PALM2AKAP2 OGA TRIM56 NAA50 NSD2 MAPK8 COA1 MAP4K5 ACSL4 FHL2 ERC1 PDS5B TRPM7 PPP2R2A
TAS2R14 RPL38 PALS2 MKI67 TMEM156 SIMC1 RFX7 RBM26 SLC44A1 RPS21 DHX9 ARHGEF28 BAZ1B SRPK2 PRRC2B ITSN2 FOXP1 PTPN12 FOXK2 PSMA1 TBC1D4 PHACTR4 PIP5K1A GNL3 UBE2D2
